CPC019 VCAP 24H-BRD-K53638321-10.0
Homo sapiens, Enrichr library LINCS L1000 Chem Pert

Set type: genes differentially expressed after treatment with a drug or compound
Resource: https://clue.io/

Up-regulated or higher (62):
- ADCYAP1 (adenylate cyclase activating polypeptide 1)
- AGPAT3 (1-acylglycerol-3-phosphate O-acyltransferase 3)
- AGPAT4 (1-acylglycerol-3-phosphate O-acyltransferase 4)
- AKT1 (AKT serine/threonine kinase 1)
- ALDH3B1 (aldehyde dehydrogenase 3 family member B1)
- ALPG (alkaline phosphatase, germ cell)
- ANXA2P1 (annexin A2 pseudogene 1)
- AOX1 (aldehyde oxidase 1)
- APOE (apolipoprotein E)
- ARHGEF3 (Rho guanine nucleotide exchange factor 3)
- ARTN (artemin)
- ASCC3 (activating signal cointegrator 1 complex subunit 3)
- ASPN (asporin)
- ATP5MJ (ATP synthase membrane subunit j)
- ATP6V0C (ATPase H+ transporting V0 subunit c)
- BCAP29 (B cell receptor associated protein 29)
- BMP1 (bone morphogenetic protein 1)
- CACNA1I (calcium voltage-gated channel subunit alpha1 I)
- CALHM2 (calcium homeostasis modulator family member 2)
- CALM1 (calmodulin 1)
- CAPN10 (calpain 10)
- CAPN9 (calpain 9)
- CASP6 (caspase 6)
- CCDC144A (coiled-coil domain containing 144A)
- CCKAR (cholecystokinin A receptor)
- CD55 (CD55 molecule (Cromer blood group))
- CDKN2D (cyclin dependent kinase inhibitor 2D)
- CHL1 (cell adhesion molecule L1 like)
- CNKSR1 (connector enhancer of kinase suppressor of Ras 1)
- CRBN (cereblon)
- CRCT1 (cysteine rich C-terminal 1)
- CREB1 (cAMP responsive element binding protein 1)
- CREBBP (CREB binding lysine acetyltransferase)
- CRYZ (crystallin zeta)
- CSH1 (chorionic somatomammotropin hormone 1)
- CST6 (cystatin E/M)
- CTAG2 (cancer/testis antigen 2)
- CUL4A (cullin 4A)
- DTNA (dystrobrevin alpha)
- DUT (deoxyuridine triphosphatase)
- DYNC1LI2 (dynein cytoplasmic 1 light intermediate chain 2)
- EIF1AX (eukaryotic translation initiation factor 1A X-linked)
- ETAA1 (ETAA1 activator of ATR kinase)
- GAR1 (GAR1 ribonucleoprotein)
- GCAT (glycine C-acetyltransferase)
- GNAI2 (G protein subunit alpha i2)
- GPRASP3 (G protein-coupled receptor associated sorting protein family member 3)
- GTF2F1 (general transcription factor IIF subunit 1)
- HLF (HLF transcription factor, PAR bZIP family member)
- IQGAP1 (IQ motif containing GTPase activating protein 1)
- KBTBD11 (kelch repeat and BTB domain containing 11)
- KCNJ5 (potassium inwardly rectifying channel subfamily J member 5)
- KRT84 (keratin 84)
- LIMCH1 (LIM and calponin homology domains 1)
- MTCL1 (microtubule crosslinking factor 1)
- NPR2 (natriuretic peptide receptor 2)
- PKP3 (plakophilin 3)
- PLS1 (plastin 1)
- RNASEH2A (ribonuclease H2 subunit A)
- SKIC2 (SKI2 subunit of superkiller complex)
- STX1A (syntaxin 1A)
- WSB1 (WD repeat and SOCS box containing 1)

Down-regulated or lower (15):
- TLE1 (TLE family member 1, transcriptional corepressor)
- ADGRE3 (adhesion G protein-coupled receptor E3)
- HFE (homeostatic iron regulator)
- ABCD3 (ATP binding cassette subfamily D member 3)
- CTDP1 (CTD phosphatase 1)
- EED (embryonic ectoderm development)
- NR4A3 (nuclear receptor subfamily 4 group A member 3)
- FKBP4 (FKBP prolyl isomerase 4)
- B3GALT2 (beta-1,3-galactosyltransferase 2)
- DYRK1B (dual specificity tyrosine phosphorylation regulated kinase 1B)
- ARSD (arylsulfatase D)
- CTTN (cortactin)
- IKBKE (inhibitor of nuclear factor kappa B kinase subunit epsilon)
- ADAM18 (ADAM metallopeptidase domain 18)
- CASP3 (caspase 3)
